Gene set: Olcegepant
Species: Homo sapiens
Database: Harmonizome dataset DeepCoverMOA Drug Mechanisms of Action
Link: https://pubchem.ncbi.nlm.nih.gov/compound/6918509
Set type: drug perturbation
Association: gene-small molecule associations by differential expression of gene following small molecule perturbation
Measurement: protein expression by mass spectrometry

High expression (99):
LIPT1 ALDH1L1 SLC41A1 CAPN6 SYNE1 SCMH1 ABCA12 SPOPL HIF1A SH3D19 PYGM TIMM10B IFT22 ZNF410 ABCB4 TENT5A NHEJ1 PLSCR3 TNS3 RAB6D PBX3 PTTG1IP DMD SPPL2A TSPAN3
ASTE1 VEZT CEP70 ARL4A LACC1 KLHL15 CCDC28A ZNF624 JMJD8 ZRANB1 ZFAND2A SHANK3 HSPH1 ZNF337 DUS4L BFAR TPGS2 ZNF354B ARHGAP22 FNIP1 SLC35A4 ALDH1L2 TSTD1 CPLANE1 HAUS7
ZNF276 ATF3 ZNF552 GPR161 NDUFS7 RP9 BAIAP2 SNX21 DEPDC7 TMTC4 IFNAR1 ZFPM1 RAD52 CBFA2T2 SNX33 PRODH NRIP1 FAM53C FBXL15 FRMD6 IL17RB USP42 SPIN2B FTH1 RUNX2
COPZ1 HEMK1 DAAM1 RBAK ABLIM3 ZC3H14 SLC61A1 YIPF4 FZR1 ZNF106 E2F1 TIAM2 FGFR1 KCTD21 USP27X SELENOF BRWD1 SUPT7L S100A5 TMEM106C CCDC14 ARL4C CDX2 ANKRD36

Low expression (98):
- LMOD1 (leiomodin 1)
- AZGP1 (alpha-2-glycoprotein 1, zinc-binding)
- PIP (prolactin induced protein)
- BLOC1S3 (biogenesis of lysosomal organelles complex 1 subunit 3)
- PALB2 (partner and localizer of BRCA2)
- ITGA1 (integrin subunit alpha 1)
- ADGRG6 (adhesion G protein-coupled receptor G6)
- SLC6A17 (solute carrier family 6 member 17)
- SAT2 (spermidine/spermine N1-acetyltransferase family member 2)
- STMN1 (stathmin 1)
- TRAK1 (trafficking kinesin protein 1)
- NCKAP5L (NCK associated protein 5 like)
- FGFBP1 (fibroblast growth factor binding protein 1)
- STMN2 (stathmin 2)
- MYO15B (myosin XVB)
- FAM174A (family with sequence similarity 174 member A)
- PPP1R2B (PPP1R2 family member B)
- TSPAN33 (tetraspanin 33)
- TMEM222 (transmembrane protein 222)
- ZYX (zyxin)
- KBTBD8 (kelch repeat and BTB domain containing 8)
- ZFTA (zinc finger translocation associated)
- AOC1 (amine oxidase copper containing 1)
- MTRES1 (mitochondrial transcription rescue factor 1)
- DERPC (DERPC proline and glycine rich nuclear protein)
- IER2 (immediate early response 2)
- PRDM4 (PR/SET domain 4)
- B2M (beta-2-microglobulin)
- APLP1 (amyloid beta precursor like protein 1)
- PRMT2IP (PRMT2 interacting protein)
- TMOD1 (tropomodulin 1)
- WTAP (WT1 associated protein)
- MARVELD3 (MARVEL domain containing 3)
- TTLL4 (tubulin tyrosine ligase like 4)
- CCDC90B (coiled-coil domain containing 90B)
- PSME1 (proteasome activator subunit 1)
- CALU (calumenin)
- PITPNM2 (phosphatidylinositol transfer protein membrane associated 2)
- MEGF6 (multiple EGF like domains 6)
- PKM (pyruvate kinase M1/2)
- FKBP1A (FKBP prolyl isomerase 1A)
- RNF126 (ring finger protein 126)
- TSSC4 (tumor suppressing subtransferable candidate 4)
- DCDC1 (doublecortin domain containing 1)
- ZNF729 (zinc finger protein 729)
- HMBOX1 (homeobox containing 1)
- ZNF503 (zinc finger protein 503)
- AP1S2 (adaptor related protein complex 1 subunit sigma 2)
- TRIAP1 (TP53 regulated inhibitor of apoptosis 1)
- GLCCI1 (glucocorticoid induced 1)
- SLC35A5 (solute carrier family 35 member A5)
- ZNF791 (zinc finger protein 791)
- CMC2 (C-X9-C motif containing 2)
- TNKS2 (tankyrase 2)
- TACC3 (transforming acidic coiled-coil containing protein 3)
- SUCO (SUN domain containing ossification factor)
- CUEDC2 (CUE domain containing 2)
- HMGB2 (high mobility group box 2)
- RBX1 (ring-box 1)
- CLASP1 (cytoplasmic linker associated protein 1)
- BAG3 (BAG cochaperone 3)
- CHRNA5 (cholinergic receptor nicotinic alpha 5 subunit)
- WHR1 (winged helix repair factor 1)
- TRAM2 (translocation associated membrane protein 2)
- MED4 (mediator complex subunit 4)
- ATXN1L (ataxin 1 like)
- MCRIP1 (MAPK regulated corepressor interacting protein 1)
- SNAPIN (SNAP associated protein)
- CCDC88A (coiled-coil and HOOK domain protein 88A)
- CETN1 (centrin 1)
- SH3BP5L (SH3 binding domain protein 5 like)
- TPM4 (tropomyosin 4)
- CDKN1A (cyclin dependent kinase inhibitor 1A)
- GAS2L1 (growth arrest specific 2 like 1)
- N4BP2L2 (NEDD4 binding protein 2 like 2)
- ENY2 (ENY2 transcription and export complex 2 subunit)
- RILPL1 (Rab interacting lysosomal protein like 1)
- IGFBP2 (insulin like growth factor binding protein 2)
- DDA1 (DET1 and DDB1 associated 1)
- SULT1C2 (sulfotransferase family 1C member 2)
- PSEN1 (presenilin 1)
- ZMAT5 (zinc finger matrin-type 5)
- FUBP1 (far upstream element binding protein 1)
- H2AZ1 (H2A.Z variant histone 1)
- FSTL3 (follistatin like 3)
- BORCS6 (BLOC-1 related complex subunit 6)
- TFAP4 (transcription factor AP-4)
- MYZAP (myocardial zonula adherens protein)
- NUCB2 (nucleobindin 2)
- PHLPP1 (PH domain and leucine rich repeat protein phosphatase 1)
- DNPEP (aspartyl aminopeptidase)
- PDLIM1 (PDZ and LIM domain 1)
- AP4S1 (adaptor related protein complex 4 subunit sigma 1)
- S100A4 (S100 calcium binding protein A4)
- AMZ2 (archaelysin family metallopeptidase 2)
- BHLHA15 (basic helix-loop-helix family member a15)
- CKS1B (CDC28 protein kinase regulatory subunit 1B)
- KCTD12 (potassium channel tetramerization domain containing 12)
